# BRD-K05050883

Organism: Homo sapiens
Source: Harmonizome dataset LINCS L1000 CMAP Chemical Perturbation Consensus Signatures
Set type: small molecule perturbation
Association: gene-small molecule associations by differential expression of gene following small molecule perturbation
Measurement: gene expression by L1000 assay

Increased expression (13):
TLR4, PSMD10, COL4A5, DMXL2, TLR8, SUZ12, MAP3K7CL, FPR2, RGS13, CSF2RA, POLR1F, LUZP2, PILRA

Decreased expression (28):
RPS6, RPL4, RPL18, RPL19, RPL22, RPL11, RPL12, RPL17, NACA, RPL6, STON1, RPL24, TPT1, RPL28, RPL13A, RACK1, VEGFD, RPL10A, RPS5, RPL5, CRABP2, VIPAS39, RPL38, BMP5, NOP53,
RPL13, SSR2, RPL35A
